# UBIAD1

Organism: Homo sapiens
Source: CM4AI KOLF21J CRISPRi Gene Perturbation Atlas, Harmonizome

Up-regulated genes (212):
ADAT1 ADH1A AKNAD1 AKR1C2 AMER3 ANKDD1A ANKRD22 ANKRD40CL AQP7 AQP9 ARHGAP15 ARL14EPL ARR3 ASB12 ASCL5 ATOH7 ATP8B3 AVPR1A BCL2L15 BDKRB1 BRINP2 BTLA BTNL2 BTNL8 C1orf141
C3AR1 C5orf46 CASQ1 CATSPERH CCDC116 CCDC152 CCDC154 CCDC166 CCDC187 CDH19 CES4A CFAP299 CFAP61 CFAP99 CLDN16 CLEC19A CLNK CLU CNIH3 CNPY2 COL15A1 CRYBA1 CWH43 CXCL16 CXCR5
DCT DEFB131B DHX36 DNAAF1 DNM3 DOLK DPM3 DPP4 DRD2 DUSP10 EPCIP EPHB3 FAM216B FMOD GAL GBA3 GCNT3 GGT5 GJB1 GNRH2 GPD1L GPR146 GRIN3A GSTT2B GTSF1
GUCA1C HAMP HMX3 HORMAD1 HPR HPX HSPB6 ICAM3 IGFL4 IGLL1 IL22RA1 INHBB IRAG2 ITK KCNT1 KIF20A KISS1R KLHL6 KLK15 LGALS2 LMNTD1 LOC114841035 LORICRIN MAMLD1 MAP6D1
MBOAT4 MKI67 MPL MRPS6 MS4A4A MUC13 MUC5B MUC6 MYOM3 MYPN NCR1 NEFM NHLRC1 NTRK2 OR13H1 OR2AJ1 OR52N2 OR5B2 P2RY2 PAX9 PCDHGA1 PCDHGA12 PCDHGA4 PCDHGA7 PDC
PDHX PDIA2 PELP1 PHLDB1 PHOX2A PLA2G12B PLA2G4E PLGLB1 PLGLB2 POPDC2 PROSER3 PRR11 PRR35 PRR4 PRSS21 PTPRH RAB11A RAD18 RAP1B RERGL RHCG RPL3L RSPH4A S100A11 SBSN
SCN2A SERPINI2 SLC11A2 SLC16A5 SLC22A11 SLC23A3 SLC24A5 SLC25A1 SLC35H1 SLC38A3 SLC40A1 SLC5A1 SLC7A6 SLCO2B1 SMCO3 SP5 SP9 SQOR SRPX2 ST6GALNAC1 STARD6 TCF21 TCF23 TGM4 TMEM134
TMEM225B TMX1 TNFRSF18 TNK1 TOMM40L TOP2A TPBGL TPTE TREH TRIM55 TRIM60 TRPM2 TRPV5 TSPAN32 TTC16 UBE2S UBXN1 UCHL1 UPK3A USP35 VAX1 VSIR VWA3A VWA5B2 WBP2
WEE1 WFDC13 WNT11 ZBED6 ZC3H11B ZFHX4 ZNF302 ZNF444 ZNF560 ZNF705G ZNF726 ZSCAN4
